Organism: Homo sapiens
Source: Harmonizome dataset Tahoe Therapeutics Tahoe 100M Perturbation Atlas
Set type: drug perturbation
Association: gene-drug perturbation associations by differential expression of gene following drug perturbation
Measurement: gene expression by RNA-seq

Increased expression (100):
RPL4, HSP90AB1, RPS12, NPM1, RPS27A, ENO1, RPS2, EEF2, RPS3, RBM39, RPL26, ITPR2, SET, HNRNPA1, RPS18, MYH9, OGA, HMGB2, SLC1A5, LMO7, UBC, PRRC2C, ANLN, RPL37A, MKI67,
EIF4B, NONO, DSPP, EIF4H, RPL5, RPL14, PLEC, KDM5C, CTNND1, EIF1, JUN, EEF1A1, EIF3A, SRRM2, CALM2, PPP1R15A, TPM3, SPTBN1, TGFBR2, DNAJC5, HDAC4, RPS15A, RBM25, ARL6IP1, VGLL4,
RPS17, HNRNPDL, SAMD4A, PRRC2A, RSRC2, PARP4, SMAD3, ANO6, HSPA8, YWHAG, ARGLU1, TLN1, H1-4, SFPQ, GIGYF2, SUPT5H, MAGI3, NUMA1, KLF5, SUPT6H, EZR, ATAD2, RPL17-C18orf32, SERINC1, NAP1L1,
LUC7L3, TOP2B, NFE2L1, HLA-A, PABPN1, RASSF6, PLPP3, RPL3, CHD4, HMGN2, LAMB3, ANP32B, B4GALT5, PDCD6IP, LOC112694756, KDM4B, CEP250, SPTAN1, HGS, SENP5, AFF1, TERF2IP, MAN1A1, DSCAM, RPL9

Decreased expression (100):
- GAPDH (glyceraldehyde-3-phosphate dehydrogenase)
- CDH13 (cadherin 13)
- PABPC1 (poly(A) binding protein cytoplasmic 1)
- PHLDA1 (pleckstrin homology like domain family A member 1)
- TPT1 (tumor protein, translationally-controlled 1)
- HSP90AA1 (heat shock protein 90 alpha family class A member 1)
- CDK6 (cyclin dependent kinase 6)
- NKD1 (NKD inhibitor of Wnt signaling pathway 1)
- ANXA2 (annexin A2)
- SLC2A3 (solute carrier family 2 member 3)
- HMGA1 (high mobility group AT-hook 1)
- MAML2 (mastermind like transcriptional coactivator 2)
- KRT18 (keratin 18)
- LDHA (lactate dehydrogenase A)
- IARS1 (isoleucyl-tRNA synthetase 1)
- CCND1 (cyclin D1)
- GMDS (GDP-mannose 4,6-dehydratase)
- NDRG1 (N-myc downstream regulated 1)
- POTEF (POTE ankyrin domain family member F)
- MRPS6 (mitochondrial ribosomal protein S6)
- ETNK1 (ethanolamine kinase 1)
- SKAP1 (src kinase associated phosphoprotein 1)
- EIF4G2 (eukaryotic translation initiation factor 4 gamma 2)
- SDK1 (sidekick cell adhesion molecule 1)
- PDE4D (phosphodiesterase 4D)
- PPFIBP1 (PPFIB scaffold protein 1)
- CDKAL1 (CDKAL1 threonylcarbamoyladenosine tRNA methylthiotransferase)
- HSPA5 (heat shock protein family A (Hsp70) member 5)
- ACTG1 (actin gamma 1)
- TMEM123 (transmembrane protein 123)
- ROBO2 (roundabout guidance receptor 2)
- VCL (vinculin)
- RPLP0 (ribosomal protein lateral stalk subunit P0)
- POLR2A (RNA polymerase II subunit A)
- TPM4 (tropomyosin 4)
- LIMS1 (LIM zinc finger domain containing 1)
- SLC5A3 (solute carrier family 5 member 3)
- RPL35A (ribosomal protein L35a)
- PGK1 (phosphoglycerate kinase 1)
- PFN1 (profilin 1)
- VOPP1 (VOPP1 WW domain binding protein)
- ITGA6 (integrin subunit alpha 6)
- PDIA3 (protein disulfide isomerase family A member 3)
- FTL (ferritin light chain)
- RPS24 (ribosomal protein S24)
- MTHFD1L (methylenetetrahydrofolate dehydrogenase (NADP+ dependent) 1 like)
- S100A10 (S100 calcium binding protein A10)
- ZCCHC7 (zinc finger CCHC-type containing 7)
- TUBA1B (tubulin alpha 1b)
- VDAC1 (voltage dependent anion channel 1)
- HSPD1 (heat shock protein family D (Hsp60) member 1)
- P4HA1 (prolyl 4-hydroxylase subunit alpha 1)
- JMJD1C (jumonji domain containing 1C)
- SLC2A1 (solute carrier family 2 member 1)
- LRPPRC (leucine rich pentatricopeptide repeat containing)
- TMSB10 (thymosin beta 10)
- BIRC6 (baculoviral IAP repeat containing 6)
- ADGRL2 (adhesion G protein-coupled receptor L2)
- ARF4 (ARF GTPase 4)
- RBMX (RNA binding motif protein X-linked)
- SYT1 (synaptotagmin 1)
- TRMT11 (tRNA methyltransferase 11)
- GLG1 (golgi glycoprotein 1)
- OXR1 (oxidation resistance 1)
- RAB1A (RAB1A, member RAS oncogene family)
- RPL27A (ribosomal protein L27a)
- DLG1 (discs large MAGUK scaffold protein 1)
- WASF2 (WASP family member 2)
- SETD5 (SET domain containing 5)
- YWHAB (tyrosine 3-monooxygenase/tryptophan 5-monooxygenase activation protein beta)
- NFAT5 (nuclear factor of activated T cells 5)
- ATP5F1B (ATP synthase F1 subunit beta)
- CANX (calnexin)
- PPDPF (pancreatic progenitor cell differentiation and proliferation factor)
- KRT8 (keratin 8)
- TNIK (TRAF2 and NCK interacting kinase)
- RPS23 (ribosomal protein S23)
- EXOC4 (exocyst complex component 4)
- PTPRN2 (protein tyrosine phosphatase receptor type N2)
- RPS25 (ribosomal protein S25)
- GNB1 (G protein subunit beta 1)
- DSTN (destrin, actin depolymerizing factor)
- TTC3 (tetratricopeptide repeat domain 3)
- FNDC3A (fibronectin type III domain containing 3A)
- PERP (p53 apoptosis effector related to PMP22)
- COG5 (component of oligomeric golgi complex 5)
- ABLIM1 (actin binding LIM protein 1)
- ANKRD17 (ankyrin repeat domain 17)
- ARHGAP12 (Rho GTPase activating protein 12)
- NSMF (NMDA receptor synaptonuclear signaling and neuronal migration factor)
- IMMP2L (inner mitochondrial membrane peptidase subunit 2)
- BPTF (bromodomain PHD finger transcription factor)
- MORF4L2 (mortality factor 4 like 2)
- NAV2 (neuron navigator 2)
- PIBF1 (progesterone immunomodulatory binding factor 1)
- INTS6 (integrator complex subunit 6)
- ATXN1 (ataxin 1)
- SNTB1 (syntrophin beta 1)
- FYN (FYN proto-oncogene, Src family tyrosine kinase)
- UGGT2 (UDP-glucose glycoprotein glucosyltransferase 2)

Set: Dorzolamide (hydrochloride)_SW480
Dorzolamide (hydrochloride) perturbation in SW480 cell line (Tahoe Therapeutics)
